Gene set: Tsc1 Deficiency mouse GSE29797 sample 373
Species: Mus musculus
Database: Enrichr library Gene Perturbations from GEO
Study: GSE29797
Set type: genes differentially expressed after knockdown, knockout, mutation or overexpression of the named gene
Resource: http://www.ncbi.nlm.nih.gov/geo/

Up-regulated or higher (396):
1700097N02Rik, 1810034E14Rik, 2310058N22Rik, 2900011G08Rik, 4930431P03Rik, 4933430I17Rik, A130009E19Rik, A430108G06Rik, A530040E14Rik, Abcb1a, Abcb1b, Abhd4, Ccr9, Acot13, Acot7, Acy1, Acyp2, Ada, Adamdec1, Adamtsl4, Adipoq, Aga, Alad, Aldh1l1, Aldh2,
Aldoc, Alox5ap, Ank, Apobr, Art2b, Art4, Asah1, Asf1b, Asl, Atp6ap2, Atp6v0d1, Atp6v1d, Atp8a2, AU042950, AU044157, AW112010, Bag3, Baiap3, Bank1, BC059841, Bhlhe40, Birc5, Bmp7, Ca1, Ca2,
Ca9, Cacnb3, Calhm6, Camp, Capn3, Casp1, Casp4, Catsperd, Ccdc126, Ccl5, Ccna2, Ccnb2, Ccs, Cd200r1l, Cd79b, Cd83, Cdc25b, Cdca3, Cdca5, Cdca8, Cdk1, Cdk4, Cdkn2a, Cenpv, Cep55,
Cfap36, Chaf1b, Chek2, Chil3, Chn2, Ciart, Cib1, Cks1b, Cks2, Clstn3, Clybl, Cmtm7, Cnr2, Comp, Coro1b, Cst7, Csta2, Cstb, Ctns, Ctsd, Ctsl, Cxcr3, Cyfip1, Cyp4f16, Cyp51,
Dbi, Ddt, Ddx43, Dglucy, Dhrs1, Diaph3, Dlx1, Dnajc15, Dpp7, Dtx4, Dus2, Dusp16, Dync2li1, E230032D23Rik, E2f2, Ebp, Echdc1, Ecm1, Ehd4, Emilin1, Enc1, Eomes, Epsti1, Etfbkmt, Evi2a,
F2r, Fam169b, Fam221a, Fcgr4, Fcna, Fdft1, Fdps, Fignl1, Flcn, Fnip1, Fosb, Ftl1, Fuca2, Gale, Galns, Garin3, Gba1, Gbp2, Gbp3, Gfi1, Gimap7, Gla, Glmp, Glrx, Gm1123,
Gm15527, Gm2518, Gm568, Gm7967, Gm8369, Gm8615, Gmnn, Gnpda1, Gns, Gpnmb, Gpr137b-ps, Gpr34, Gramd2b, Grb7, Grina, Grn, Gstt2, Gusb, Gypc, Gzma, Gzmb, Gzmk, H2-DMa, H2-Oa, Hba-a1,
Hexa, Hexb, Hook2, Hoxa5, Hpgds, Icam1, Idi1, Ifit1bl1, Ifit1bl2, Ifitm10, Ift22, Ift70a1, Igf1r, Igf2bp2, Ighg, Igkj1, Iglv1, Igsf3, Igtp, Iigp1b, Il10ra, Il12rb1, Il18bp, Inpp5a, Insig1,
Ints2, Ipp, Ippk, Irag2, Irak3, Irf4, Bri3, Jchain, Kcnk6, Kif22, Kif23, Kif3a, Klf4, Klhdc2, Klra9, Klrd1, Klrg1, Lad1, Lair1, Lamp1, Lamp2, Lcn2, Lgals3, Lilrb4a, Limk2,
Lmf1, Lmo2, Lpin2, Lpxn, Lrp11, Ltf, Lxn, Ly6a, Ly6c1, Ly96, Lztfl1, Lzts2, Manba, Mela, Mfsd1, Mgarp, Mgmt, Mgst1, Mir22hg, Mki67, Mns1, Mpo, Mrpl36, Ms4a4c, Ms4a6d,
Ms4a7, Mvb12a, Mvd, Mvk, Myb, Myl10, Myo1f, Myo6, Naga, Ndufv3, Nfe2l2, Ngdn, Ngp, Niban1, Nrp1, Oas1g, Osgin1, Ostm1, Otulin, P2rx4, P2rx7, Padi1, Patl2, Patz1, Pbk,
Pclaf, Pcsk1, Pdcd1lg2, Pde2a, Pet100, Pex5, Pgpep1l, Pik3r3, Pkib, Plaat3, Plac8, Plin3, Pnp2, Pnpo, Pole, Pole2, Pou2af1, Ppa1, Prkcz, Prorp, Prr13, Prtn3, Psph, Ptger2, Qpct,
Rab19, Rab32, Rab4a, Racgap1, Ranbp10, Rec8, Rel, Rgs1, Ripk3, Rnase4, Rnf216, Rnf227, Rnf32, Ropn1l, Rragd, Rrbp1, Rrm2, Rundc3b, S100a13, S100a4, S100a6, S100a8, S100a9, Scd2, Scpep1,
Sdcbp2, Sdf2l1, Sec11c, Selenbp1, Selenbp2, Serinc5, Serpina3g, Serpinb6b, Sesn1, Sesn2, Sh3bgrl, Slc25a33, Slc39a4, Slc46a3, Slc66a1, Slc6a19, Slc75a1, Smpdl3b, Snx5, Soat1, Spc25, Sqle, Srd5a3, St6galnac4, Stard4,
Stmn1, Stx11, Stxbp1, Susd1, Syce2, Tbc1d4, Tcn2, Tefm, Thada, Themis2, Tk1, Tlr7, Tmem126a, Tmem126b, Tmem140, Tmem256, Tmie, Tmprss13, Tob1, Top2a, Tpp1, Trib3, Trpm1, Tsc22d1, Tspan3,
Tspan31, Tyrobp, Uap1l1, Ubash3b, Ube2c, Ube2t, Ucp2, Uhrf1, Unc5cl, Vamp7, Vps45, Wdfy1, Wdr12, Wdr6, Wdr7, Wfikkn2, Xlr, Rad51, Zfp947, Zfyve28, Zswim1

Down-regulated or lower (204):
1110032F04Rik, 1700064E03Rik, 1810062G17Rik, 2010003K10Rik, 2610008E11Rik, 2610020P09Rik, 2610042L04Rik, 2900064B18Rik, 4632427E13Rik, 4833403J16Rik, 4930523C07Rik, 4930562F07Rik, 5430420F09Rik, 5930435M05Rik, 6030422H21Rik, 6720460K10Rik, A530021J07Rik, A630057N01Rik, A930041H05Rik, Acer2, Acsbg1, AIM1, Akap11, Amigo2, Ampd3,
Ankrd37, Ankrd50, Anxa5, Apol9a, App, Appl2, Ar, Arhgap5, Arxes2, Atn1, AU015263, AU021760, AW552393, B130052P14Rik, BB070754, BB182297, Bin1, Bmyc, C030040A22Rik, C130063H03Rik, C230037L18Rik, C77673, C77949, Capg, Carns1,
Cd200, Cd247, Cd44, Cd7, Cd86, Cd8a, Cd99, Cdr2, Celsr1, Col11a2, Crim1, Crybg2, Ctse, Cxcl13, D130062J21Rik, D230040J21Rik, D330013E07Rik, D530037H12Rik, D830025C05Rik, D930028M14Rik, Dip2c, Dipk1b, Dnaaf9, Drc1, Emid1,
Epb41, Ephb6, Esyt1, Ets2, Fbxo32, Fgfbp3, Frat1, Frat2, G0s2, Ggt5, Gimap5, Gm28042, Gm9510, Gm9779, Gprasp1, Gprasp2, Gpsm1, Gtf2ird1, Gzmc, Hivep1, Hnrnph3, Hnrnpr, Hspa1b, Ier5, Ifi213,
Ifit1, Igfbp4, Igip, Il18r1, Il3ra, Il6st, Rif1, Ints6l, Irf2bpl, Irf6, Jade1, Klf11, Klk8, L1cam, Lpar6, Lrrc75b, Lta, Lypd6b, Man1c1, Mcub, Mier3, Mir17hg, Mmp11, Mob3b, Pfn2,
Mturn, Mx1, Nap1l1, Ndrg1, Nenf, Nipal1, Nrn1, Nsg2, P4ha2, Pcbp4, Pced1b, Pcgf1, Pde4d, Pdlim4, Pdp1, Ggt1, Phf1, Pias3, Pid1, Pim1, Plec, Plp1, Pmepa1, Ppm1j, Ppp2r3d,
Pprc1, Prdm1, Prpf40b, Prrg1, Prss12, Prss16, Pxylp1, Ramp3, Rapgef4, Rara, Rasl11b, Rgs11, Rhebl1, Rhob, Rlf, Rnf43, Rsad2, Setd4, Sfmbt2, Sgk1, Sirt5, Slc16a5, Slc25a24, Slc29a3, Slc30a4,
Slc35g1, Slfn10, Slfn5, Slfn8, Smad7, Snora65, Ssh2, St3gal1, Sytl2, Tafa3, Tanc1, Tasor2, Tdrd7, Tent5a, Tfap4, Tfcp2, Timeless, Tle1, Tmem88, Tnfaip8, Tnk2, Tpm4, Tsc22d1, Ttc28, Wscd2,
Zbtb20, Zfp36l1, Zfp382, Zfp647
